# PRPSAP2

Organism: Homo sapiens
Source: CM4AI KOLF21J CRISPRi Gene Perturbation Atlas, Harmonizome

Up-regulated genes (287):
ABCD2 ABCG5 ACSM1 ADGRE3 ADI1 AGAP1 AKIRIN1 AKR1B15 ALAS2 ALDH1L1 ALDH3B1 ALG9 ALX4 ANAPC2 ANAPC7 ANXA2R AOC3 ARHGEF37 ARIH1 ARL14EPL ARMC12 ASB7 ASPG ATG4D ATP5MGL
BAAT BAG6 BAHCC1 BCL2L15 BDKRB2 BRIP1 BSND C10orf90 C11orf65 C11orf86 C16orf78 C1orf87 C20orf204 C2CD4D C2orf72 C5AR2 C7orf57 CACNA2D4 CAPN9 CATIP CATSPERH CCDC187 CCDC78 CD19 CD248
CD48 CDC34 CFAP299 CHMP2B CHTF18 CIMAP1B CIMAP1D CISH CIZ1 CLCN1 CNNM1 CNTN5 COL20A1 COL6A5 COX8C CRB1 CRIP3 CSTF2 CXCL13 CXorf58 DDB2 DEFB109B DHDH DNAH12 DNAH2
DNAI7 DUSP15 DUSP9 EBF2 EDAR EDN3 ENDOG EPM2AIP1 ETV2 EXTL1 EZR F2 FAM13B FAM167B FAM228A FBXO40 FCRL5 FER FITM1 FLRT3 FNBP1 FOSB FRMD7 GALNT9 GDF6
GJA9 GNG13 GPNMB GPR149 GPR61 GSTA2 H4C1 H4C6 HAO2 HDAC10 HELZ HEY1 HMGCS2 HSPA14 HTR4 ICAM4 IL1R2 IL1RAP IL21R IL36G IL4R INCENP INHBA INHBC ITGA10
IZUMO4 KCNJ5 KCNT1 KIF21A KL KLK7 KMT2D KNG1 KRT15 LDHC LGALS9 LHFPL7 LIN28A LMBRD1 LOC107986837 LONRF2 LRIT3 LRRC36 LRRK2 LTB4R2 LY6S MBD6 MED9 MEIG1 MESP1
MFAP4 MFAP5 MIP MMP28 MORC1 MRC2 MS4A7 MST1 MYH2 MYO18B MYO9A NAALAD2 NCCRP1 NKX2-4 NOTCH2NLB NOVA1 NOX3 NPIPB7 NRSN1 NTRK1 OAZ3 OC90 OLAH OPRK1 OR2L2
OSTN OTUD7A OTX1 P2RY2 PCDHB14 PCDHGA2 PCDHGB7 PCSK5 PDE6G PHACTR3 PKDREJ PKP1 PKP2 PLAAT2 PLCZ1 PLEKHS1 PLPP7 PMP2 POU3F3 PPP1R14C PRAM1 PRDM7 PRDX5 PRRT1 PSTPIP1
PTGFR RAB36 RAC2 RAD18 RASD2 RASGRF1 RBBP8NL RGPD4 RHOB RHOJ RNF112 RNMT ROM1 ROR1 RPN2 RSPH10B RSRC1 S100A11 S100A14 S100B SAE1 SARM1 SCEL SCNN1B SCPPPQ1
SEMA3B SFTPB SFXN3 SH3TC1 SHD SHOX2 SLC22A25 SLC22A8 SLC26A3 SLC26A9 SLC28A1 SLC44A2 SLC4A1 SLC5A9 SLCO1B1 SLITRK1 SMCO3 SMTN SNX8 SOWAHB SP100 SPMIP9 SPSB2 SRRM3 ST18
ST6GAL2 STYXL2 SULT1A2 SYCP1 SYT7 TBX15 TBX20 TBX3 TBXA2R TCF3 TIFA TMCC3 TMEM196 TMEM40 TMEM79 TMPRSS13 TMPRSS6 TNFRSF10A TNR TRMT10B TTC16 UBE2R2 UBXN10 UGT8 UNC45B
UPF3A UPK3BL2 USP9X VSTM1 VTCN1 ZBTB45 ZFP82 ZNF296 ZNF492 ZNF503 ZNF774 ZNF792
